Organism: Homo sapiens
Source: Harmonizome dataset CM4AI KOLF21J CRISPRi Gene Perturbation Atlas
Set type: gene perturbation
Association: gene-gene perturbation associations by differential expression of gene A following perturbation of gene B
Measurement: gene expression by RNA-seq

Increased expression (375):
SH3BP5L, MBTPS2, ZSCAN22, ADORA2A, FBXW5, RGPD4, MAP6D1, TRIM45, ZBTB34, ZBTB33, ZNF697, HYDIN, SLC43A2, FST, RASD1, RGL4, TBC1D2, TNFAIP1, GPR139, EFNA1, EFNA2, CNN1, SLC30A2, TOX2, ATP1B2,
SNAP25, GYPE, HECTD3, SRXN1, MTERF2, OGN, ARSB, B3GNT4, KLHDC8B, SLC1A4, STX12, DUSP5, TWIST2, RUMY1, OR5A2, DEF6, TRPC5, AMPD3, CADM4, C5orf47, KIF12, GDAP1L1, APLP1, ZNF563, SGCG,
BLOC1S3, CORO7, CAPS, RASSF5, RASSF2, TMC3, DPYSL4, RAB35, KISS1R, FAM110A, TPP1, DOK1, TIE1, NEURL1, KLB, PHF19, KCNJ3, ZNF23, MTSS1, TMEM9B, PCDHA9, SYNJ2, RBBP9, APOLD1, ZNF433,
LIPE, E2F2, CPNE7, RHBDL2, C1orf210, AHNAK, ZNF98, IRF1, PANX2, GIN1, TIFA, IL27RA, SH3TC2, IL7, SGSM2, RERG, HCN3, TMEM235, ARMC5, RNF25, EGF, PRADC1, AGA, TAF6L, GUCA1A,
TIPARP, EHD1, NDST2, DDTL, PPFIA3, CDNF, IFNAR1, CASP7, MICALL1, ZBTB49, CACNG5, OSBPL5, LRRC55, LRRC57, PTGES3L, ADPRH, NXPH3, RSPH6A, NDRG1, ZNF780A, GOLGA1, ABCC6, SOX8, ZNF12, ALG1L2,
NIPSNAP3B, OGDHL, CPAMD8, RNF103, KITLG, MTMR10, JUNB, MATK, IL18BP, ADGRA2, TRIM52, ANKFN1, SHISA4, CCDC183, TMEM121B, H2AC16, ZDHHC24, CCDC73, ZNF471, TTC12, IQANK1, RHBDL1, TRAPPC2, PTPN22, ZYG11A,
ERCC5, CREG2, PRAF2, FAAP100, CPSF4L, PF4, HASPIN, JSRP1, FJX1, IL20RA, CALHM2, TAC1, TMEM201, PHAF1, SERINC2, C11orf16, SLC47A1, AFAP1L2, IGSF6, NPIPA6, MPC1, SLC35F4, ZNF414, SERPINB7, KCNA7,
SPATA31G1, PPP1R13L, ADAM18, CCDC71, PLA2G6, TEX22, SBSPON, TAP2, KDM1B, BHLHA15, TSPAN15, INMT, DRC10, SMIM10, TMT1B, PROS1, IFFO1, CTSA, SCRIB, NOTCH2NLC, SLC38A5, LHX8, CHD9NB, TEX50, KCTD15,
KCTD17, GLDN, ZNF384, CAMKK1, HDAC6, ITPKA, ABCA12, PABIR1, PSMB10, CCDC167, NELL1, TWF2, MYORG, MGST2, RAB39B, ZNF382, TUBGCP6, LRRC39, OTOF, APOL2, SULT1C4, IGSF11, SLC5A5, MMP9, ALDOA,
F13A1, ITGA4, KIAA0040, FUT1, SZT2, ZKSCAN3, CSPG5, LIG4, SORCS2, BAIAP2, ADSS1, ANGPTL2, PCED1A, AZU1, CRAMP1, RETREG2, RFX2, SLC14A1, MAN2A2, TSKU, EIF5A2, MMP11, ASAH2B, CYP19A1, VPS37C,
CCN3, POMGNT2, IFITM10, PWWP3B, ECHDC1, PAFAH2, CLN3, ZP3, PRR14, TMEM145, MOK, PLEKHF2, PPP6R1, PTN, ANKRD39, CCDC43, DIP2B, RHOXF1, OXLD1, GUCY1A2, LOC728743, SERPING1, MINK1, JMJD6, ZNF711,
REL, UCHL5, ZNF625, STAG1, HTT, SMG5, HIP1, FAR2, LPP, SNX24, RRM2B, SPATA13, BAG4, GIGYF1, ITPRIPL2, OVOL2, RSBN1, PPP6R3, MAP2K6, ZGRF1, PTP4A2, PAPOLG, VPS51, DNAJB1, NBPF12,
EPHA1, ELOVL7, DHRS3, ZNF595, ZNF639, PRRT2, AUNIP, HUWE1, PRSS23, KCTD7, TADA2B, CENPI, BSDC1, ZFC3H1, DNAH1, BAG3, FBXO8, CHST15, STARD8, H2BC18, ZNF205, TMC5, MOCS2, KHNYN, SLC16A1,
PDCL3, PTS, VARS1, DCK, CBLN1, TJP3, PNPLA4, UBE2T, ASAP1, SCMH1, NPTN, ZNF148, ABRAXAS2, FANCI, PGAM1, ZFX, BICDL2, ZNF81, KRABD2, SLC66A2, KLHL13, LY75, LRRN3, LPAR4, CCDC85A,
SRC, BRSK1, GPR137, TDRKH, ATG16L1, ATG4D, ARHGEF25, ZNF564, TTLL6, PTBP3, SYTL1, ACOT2, YPEL2, GORAB, SETD1B, NUBPL, CYB5B, ATP11A, SON, GPC1, TMEM231, ANKRD13D, VPS9D1, PICK1, RETREG1

Decreased expression (207):
CSNK1G2, FLYWCH2, PPTC7, PCGF6, SESN2, ABCD4, ETS1, PRKRA, MME, C5orf15, FBXO38, RICTOR, BOP1, NDUFS7, PRKAG1, PEX5L, ZNF525, CNOT3, VMA12, MCM7, MARCHF3, GPRC5B, UBE3B, USP4, WDCP,
CEP76, ADAT2, COG6, VEPH1, VPS4A, ATP5PO, CTDSPL2, SLC12A9, ZNF358, WDR86, EIF5AL1, TOM1, UXT, CLCN6, AMT, SLC44A3, ENTPD1, DERL3, CCDC71L, GNPDA2, SLC35A5, KIF17, MRPL30, ZNF485, MICA,
CCDC122, RTEL1, NPL, NUDT14, SPP1, ABCB6, BTN3A2, C1orf50, THAP1, JAM2, NBPF19, BACE2, NETO2, PTGR2, AGMAT, SDHAF1, ASF1B, NUBP1, SLC2A11, RAB11FIP3, SLC9C1, GBE1, POC5, PIGM, SSB,
TPRN, SACK1H, LETM1, ACTR1B, ZNF785, SLC27A2, CYBC1, PLA2G7, MEAK7, SIRT7, PPFIA4, HVCN1, SOHLH2, CAPN5, AXL, CEP15, IRAG1, IKBKG, INTS15, ZNF549, SELENOP, HSPA1A, SLC25A53, ACBD7, MRPL40,
APAF1, EIF3C, GEMIN8, GRWD1, TXNRD3, FRMPD4, GPSM1, GEMIN4, ATP6V1C2, DGCR6L, PMS2, SLC19A3, IFNGR1, SP110, FAM185A, CHRDL1, TK2, KLHL21, INTS9, SETDB1, LHFPL6, APOC1, CIB2, CDCA5, NDUFA3,
MINPP1, MAP2K3, ABR, HES6, MARVELD2, TOB1, S100A6, QSOX1, SAMM50, ILK, MLST8, ORC6, KIAA1958, AK3, AFAP1, NFX1, EMC4, SOCS4, WDR48, CTNNBIP1, RORA, HMBOX1, RPL27, FBXO7, COL14A1,
RPGRIP1L, INTS4, MCFD2, KATNIP, PGM3, MIMS1, GCDH, ING4, HDGF, PIP5K1B, SMIM10L1, POT1, PTGIS, STAT6, EXOSC5, CDCA8, NABP2, DOCK3, RBM10, NAXD, CLDN10, MICOS13, NOCT, GRAMD4, ZMIZ1,
DHRS4L2, TMEM161B, NCOA6, ZNF428, LIPT1, ZSCAN26, ATP8B2, MRPL23, GYS1, SHKBP1, ZMAT3, TMED1, RBM48, E2F7, DSC2, DDX46, CHMP3, SVBP, RPP38, DDAH1, FBXO9, BLVRB, PMPCA, KXD1, NME2,
PPWD1, BTBD2, YIPF6, ADAM22, FASN, GALNT18, SLC25A4

Gene list: NUP93
nucleoporin 93kDa.  (NCBI Entrez Gene Database, 9688)
